# AKR1C1

Organism: Homo sapiens
Source: Harmonizome dataset LINCS L1000 CMAP CRISPR Knockout Consensus Signatures
Set type: gene perturbation
Association: gene-gene associations by differential expression of gene A following perturbation of gene B
Measurement: gene expression by L1000 assay

aldo-keto reductase family 1, member C1. This gene encodes a member of the aldo/keto reductase superfamily, which consists of more than 40 known enzymes and proteins. These enzymes catalyze the conversion of aldehydes and ketones to their corresponding alcohols by utilizing NADH and/or NADPH as cofactors. The enzymes display overlapping but distinct substrate specificity. This enzyme catalyzes the reaction of progesterone to the inactive form 20-alpha-hydroxy-progesterone. This gene shares high sequence identity with three other gene members and is clustered with those three genes at chromosome 10p15-p14. [provided by RefSeq, Jul 2008] (NCBI Entrez Gene Database, 1645)

Increased expression (249):
CLEC2B, RGCC, PTGS2, BMP4, CAMK2N1, PLAT, KRT19, EVI2A, DUSP11, PCK1, THBS1, VPS72, IGF2BP3, NAT1, LRRC17, RNASE1, PTK2, CCN2, MDK, PEX2, SYT1, ACSL4, NR2F1, SST, CNN3,
PDCD4, XIC, RPA3, PLAU, HAT1, KCNJ2, ADAMDEC1, SPON1, SGCE, CHN1, SNAI2, PDP1, LY96, SLC6A8, DAB2, PEG10, IL1R1, COL4A5, GSTA1, MDFIC, CKS1B, PAFAH1B1, SRGN, RAD51AP1, MCTP1,
SPARCL1, SLC25A24, AP3S1, MAP2K6, TCEAL9, WT1, PLEKHF2, CLU, TMEM14A, ARHGEF3, LOXL1, CSRP3, GREM1, PLA2G4A, PDLIM1, TXNDC9, HOXB7, MUC16, ADORA2B, ENPP2, MRPL13, LTBP1, MECOM, CRABP2, F2R,
FCGR2B, CLCA1, PDCD10, GUCA2A, F13A1, GOLM1, ALDH1A1, FST, MYRF, PLCB1, COL15A1, CLCA4, PDGFRA, PCLO, CPE, ZNF395, CASP7, HDAC9, IFI16, PIP, CGRRF1, ORC1, HS2ST1, ALDOB, IFT52,
PTGER4, C1QA, ASPN, TMEM14B, ENTPD1, TBC1D9, CD48, SKP1, COMMD8, GRB7, IGFBP2, HOXB6, MEIS2, CD209, NME7, CTSZ, DEFA5, SPRY1, CETN2, FBXL7, KCTD12, POLE2, PRKACB, GNAI1, FAM3C,
PSMF1, ARHGAP29, VWF, MMP10, ERBB4, GMNN, RIMBP2, NIT1, ORC4, SHC1, CHST1, DCXR, MAN1A1, NCAM1, ATXN1, HIC2, NCAPD2, KRT20, SLC16A1, NR5A2, SAR1B, FUT8, YEATS4, CXCR4, FASTKD3,
CALB1, FBLN1, NR4A2, FGFR2, RESF1, PDGFRL, MXI1, DHRS9, TNNT1, FABP4, MAD2L1, CFH, CADM1, F2RL1, GCG, HOXD1, NUSAP1, TCF21, IL1A, PSMB3, POSTN, SERPINF1, RBM7, CPA3, GPR88,
SEPTIN10, VBP1, PPP1R16B, ARG2, CFD, SGPP1, EMC2, IFT27, SNX7, MARCKS, NDNF, H1-2, C1QB, SPC25, COMMD10, SI, EGLN3, CD9, ESR1, FBXL12, GIPC2, MAGEA3, HSD11B2, RSL24D1, WASF1,
ZNF277, COL3A1, SLC7A7, MMD, TFF3, HCRT, NDUFA5, NIPSNAP2, TPST2, PLPPR1, CLDND1, NTS, DAP, ACTA2, CREB3L2, CBX6, AKAP12, SELENOF, DAXX, SEC23A, B3GNT2, WLS, ZEB1, CPOX, GTF2B,
APOB, GOLT1B, APOBEC3G, TPRKB, COL5A2, MRPL48, DPYD, AKR7A2, CALCRL, FABP1, EIF3M, SELENOP, EMCN, MAT2B, CCL11, CHIC2, CASP4, CHRNA3, MMRN1, ZFAND1, NEDD4, CHST15, RBX1, CLEC10A

Decreased expression (250):
DNAJA3, FABP7, CRYAB, GNAS, SPRED2, RPS4Y1, KANK1, S100P, HOPX, CALML5, SERPINB5, LTF, CYBA, CHI3L1, PLBD1, AZGP1, IRS2, RRAGA, MMP1, TARP, GANAB, MMP7, QPCT, S100A8, RAD23B,
PTK2B, S100A11, WASHC4, KRT7, SPINK2, GSTP1, MIA, HSPB8, FKBP11, CTSE, HK1, NPY1R, NDRG2, PROM1, SELL, CLEC11A, MICAL1, HSPA1A, DDX21, SKIC2, PEBP1, PKD1P1, TIMP1, DENND5A, DYNLL1,
GLDC, DSG1, SLPI, TENT5A, AQP3, TRAPPC3, S100A12, ALDH2, TSPYL5, ZBTB20, ZIC1, FUS, TACSTD2, TSC22D2, LGR5, TNFAIP2, TCF7, TNFRSF10B, TYMS, KYNU, VPREB1, COQ8A, LYPD3, KRT1, AKAP7,
SFTPA2, JUN, RET, KRT14, STK38, CAPN3, ALOX5, KRT10, PYGB, ELOVL1, GPX3, NCF1C, FLRT3, CDC20, EIF1AY, ABCA12, ARG1, XPO7, SH3BGRL3, SLC6A14, ARPC1B, PERP, ANXA6, TIMM17B, CTSD,
TIMP4, TRIP6, BCL11B, KRT2, ALDH8A1, FXYD5, CNPY3, PIEZO1, FGFR1, PRPF19, MAGED1, EDF1, UBA1, LONP2, UBR4, GSTT1, FGF13, DHFR, KRT16, MET, RIN2, TRAF3IP2, GABRP, MAP7, CAPNS1,
LYN, S100B, TGFBI, LORICRIN, CHI3L2, FBXW12, EN1, ERBB3, IL7R, MAST4, CYP1A2, SMARCA2, IMPA2, NPIPA1, DCT, PMEL, GPM6B, TSPO, TPD52L1, TNC, NEAT1, MAT2A, VLDLR, TTC39A, HEATR1,
PMP2, SFTPD, BASP1, SUN2, TALDO1, TBC1D4, RXYLT1, ZMAT3, RND3, CSPG4, LAT2, TMEM147, RFTN1, ITGB2, MFGE8, LTB, GPI, NAMPT, TNFRSF12A, NRN1, OPHN1, MICALL1, KCNJ15, ZNF160, STK32B,
ADGRG1, GAP43, MT1M, TTC17, SCD5, PLK1, UGT2B28, HMGA1, KCNE4, LAMC2, PACSIN2, NAV2, ATP8B1, GSTA4, CSTA, PGGHG, LCK, NFIB, PRAME, DDR2, CHAC1, SLC4A4, RETREG1, CSK, SOX10,
MAP2K1, STUB1, ST8SIA1, PKP1, CDH1, MYBPC1, SLC75A1, CDKN1A, EPHB6, NPIPB3, ATP5MF, KLK3, ARPC5L, CCND3, COL9A2, LRP4, COBL, FMO2, LAMA3, SORBS3, ESYT1, ACSL1, BIN1, MYH3, ITPR3,
ADGRG2, KDM5D, SORD, MAP9, KLF2, FN1, ADGRE5, S100A4, LCAT, TNFAIP6, RUFY3, HOMER2, ZNF274, VCP, MYBL1, MGRN1, LGALS3BP, COCH, SLC25A6, SFTPB, LY6D, GAL, DUSP4, RANBP6, TMED9

Link: https://ncbi.nlm.nih.gov/gene/1645
